Organism: Mus musculus
Source: Enrichr library RNAseq Automatic GEO Signatures Mouse
Set type: genes differentially expressed between conditions of a GEO RNA-seq study

Up-regulated or higher (250):
2410002F23Rik, Acbd4, Acot2, Acsbg1, Adh7, AI607873, Aldh18a1, Aldh2, Angptl4, Angptl6, Ankrd1, Ap4b1, Apobec1, Areg, Arhgap17, Arid5a, Ascc2, Atp6v0a1, Bbc3, Bcat1, Bdkrb2, Blnk, Btg1, Btg2, Ca13,
Ca6, Caml, Casp4, Ccl2, Ccl20, Ccl7, Ccn1, Cd44, Cd68, Cd80, Cdc42ep1, Cdk2ap1rt, Cdsn, Cebpd, Cfap43, Chac1, Chd2, Chka, Ciart, Cited2, Clcn3, Cnnm4, Cnppd1, Cpt1b, Creb5,
Csf1, Csf3, Csn3, Csrnp1, Cxcl1, Cxcl10, Cyb5r1, Ddit3, Dennd2d, Dennd4a, Dgat2, Dnaja3, Dpysl3, Dusp1, Dusp10, Dusp4, Dusp5, Dusp8, Egr1, Elmo1, Eno2, Epg5, Epha2, Ercc1, Ereg,
Erlin1, Ern1, Errfi1, Ets2, F3, Fads3, Fam171b, Fbxl12, Fer1l6, Fgf7, Fhl2, Fn1, Fosl2, Fut2b, Gadd45a, Gch1, Glce, Glrp1, Gm10221, Gm9797, Gne, Gnpnat1, Got1, Gpat3, Gtpbp2,
Gvin4, Hbegf, Hilpda, Hmga2, Hp, Hsd3b7, Htra1, Ier3, Ier5, Ifi203, Ifrd1, Il6, Jun, Junb, Jund, Kdm4a, Kdm6b, Kitl, Klf5, Klf6, Lcn2, Leprotl1, Lgr6, Lhfpl2, Lif,
Lims2, Ltbp1, Maff, Map1b, Mideas, Mmp19, Mndal, Mt1, Mt2, Mthfr, Nabp1, Ndrg1, Ndst4, Nectin2, Nedd4l, Nefm, Nfe2l1, Nfil3, Nnmt, Myc, Nop56, Nqo2, Nt5dc3, Nupr1, Oasl1,
Osbpl2, Osr1, Otub2, Otud1, Paqr3, Pcdh19, Pck2, Pex14, Phlda1, Pisd, Pla2g2e, Plcl2, Plin2, Plk2, Plk3, Pnrc2, Ppp1r15a, Ppp2r5b, Prickle1, Prkg2, Prrx1, Prune2, Ptgs2, Ptpn22, Pvr,
Rad9a, Rbpj-ps3, Recql4, Relb, Rhbdd1, Rhob, Rhoc, Rin1, Rnd1, Rnf11, Rpl10-ps3, Rpl17-ps9, Rpl31-ps8, Rps15a-ps5, Rps18-ps5, Rps6ka2, Rsbn1, Runx1, Saa3, Sack1f, Sdc4, Aig1, Sft2d2, Sgms2, Slc1a4,
Slc20a1, Slc25a25, Slc25a33, Slc2a6, Slc30a1, Slc39a14, Slc41a3, Slc6a9, Slc7a1, Slit2, Smim3, Snai2, Snx33, Soat2, Sox9, Sphk2, Spry2, Spry4, Stard5, Stbd1, Steap1, Steap2, Stk40, Surf6, Tbpl1,
Tcam1, Tecpr1, Tenm4, Tgif1, Tmem86a, Tnfaip2, Tnfaip3, Tnfrsf12a, Traf1, Trib1, Trib3, Trim46, Tsc22d1, Tsc22d3, Txnip, Ube2g2, Usp22, Vegfa, Wfs1, Yars1, Ypel3, Ywhag, Zbtb21, Zfand2a, Zfp608

Down-regulated or lower (250):
Slco4a1, Cenpf, Gsr, Ik, Ccne1, Dnmt1, Ifit3, Ncapd2, Gm20605, Cadm1, Dnajb1, Kif22, Thrap3, Trim72, Sparc, Tor1aip1, Ahcy, Luc7l3, Hnrnpa0, Ifi30, Clca3a1, 2310022B05Rik, U2af2, Zbtb40, Gclc,
Samhd1, Gm10157, Sec24d, Coro1c, Serpinh1, Col6a1, Slbp, Rbbp7, Gopc, Ccnf, Glcci1, Mgat2, Bahcc1, Tubb4b, Xpo1, Fads2, Cdk1, Gm8355, Lpar2, Gprc5b, Gbp3, Fscn1, Id3, Chst12, Ccnd3,
Hat1, Parp12, Tulp4, Unc5b, Lats2, Parp14, Eva1b, Sipa1, Bcl9l, Ssx2ip, Gclm, Echdc1, Pcdhgc5, Tgfbr2, Slfn9, Tead3, Hmmr, Ccnb1, Map2k3, Tmpo, Kif20a, Mxra8, Ccsap, Rtf1, Rbm25,
Ski, Caprin1, Gm28539, Ankrd50, Clspn, Bag3, Dhx9, Hk1, Orc1, Pfn2, Setd1b, Naa12, Idh1, Wdr6, Hsph1, Pml, Irf7, Lgals3bp, E2f7, Tmem179, Usp5, Bcar3, Tnnt2, Narf, Eeig1,
Fzd7, Oas2, Gpsm2, Phf11d, Gm15459, Rpl27, Dtx3l, Top2a, Sema3a, Oas3, Dag1, Cdh2, Ly6a, Cct8, Stat2, Hcfc1, Pnn, Plk1, Sapcd2, Gm10259, Ifit3b, Chmp2a, Racgap1, Msh6, Fam20c,
Gm15080, Map1a, Cdca3, Irgm1, Kdm3a, Foxm1, Txn1, Hspa1b, Ckap4, RP23-74O12.8, Capza1-ps1, Ppp1r9b, Mov10, Gm5575, Tor1aip2, Mapre2, Lrp8, Vcp, Anln, Zbp1, H2-T24, Ampd3, Cmpk2, Tnrc18, Acat2,
Tsc22d4, Prr12, Actn1, Olfm1, Klhl21, Ptpn14, Sptbn1, Mcm6, Parp9, Sap130, Mapk14, Stim1, Adam33, Oasl2, Fam149a, Cacna1a, Sod3, Tjp2, Tent5b, Zfp395, Nacc1, Cdc20, Stat1, Psmd5, Nav1,
Fbxo21, Txnrd1, Lipa, Nfix, Them6, Plec, Hspa8, Cryab, Gas2l3, Pacsin2, Kank2, Gm42674, Ing1, Adk, Lmnb1, Pias3, Mylk, Hmox1, Gm5148, Srrt, Cbx3, Cdk5rap2, Mxd3, Espl1, Rrm2,
Tubb5, Nuf2, Rps27rt, Spen, Nek2, Arhgap23, Sec14l1, Nelfe, Tmt1a, Nod1, Hnrnpl, Ptgds, Asap1, Creg1, Acin1, Gm20683, Dusp7, Tdrd7, Kif23, Ddx17, S1pr2, Nr2e1, Tnxb, Smc3, Tacc3,
Rad21, Pclaf, Clic5, Chst1, Mlec, Ankrd13a, Numbl, Sp100, Csprs, Fasn, Ehd2, Ppp1cc, Uaca, Pgd, Pcdhgc3, Apln, Ctxnd1, Topbp1, Gas7, Agfg2, Limk1, Fam111a, Fubp1, Akap8, Rigi

Gene set: Orphan Tlx Affects Beta GSE66551 1
Study: GSE66551
